# Down-regulated Genes In Cerebellum Of Dox Treated FRDAkd Vs WT Mice At 12 Wk GSE98790

Organism: Mus musculus
Source: Enrichr library HDSigDB Mouse 2021
Set type: gene signatures collected for Huntington's disease research
Resource: https://www.hdinhd.org/

Genes (44):
Cib2 Cyb5r3 Prep Fmod Scnn1g Slc6a13 Slc25a15 Gpr17 Tnc Mreg LTO1 Faim2 Lypd1 Laptm5 Cpsf4l Igfbp6 Fam234a Pcsk2 Taf11 Fgfbp3 Rgs16 Snx4 Ide Itgb1bp1 Lypd6
Ppt1 Asic2 Dcaf7 Rac3 Usp39 Fxn Tspan17 Add1 Pfkl Gna12 Tmem169 Rhobtb2 Rnf5 Cd70 Hpca Matk Rab31 Rarb Dpp3

Study: GSE98790
